Organism: Homo sapiens
Source: Harmonizome dataset LINCS L1000 CMAP CRISPR Knockout Consensus Signatures
Set type: gene perturbation
Association: gene-gene associations by differential expression of gene A following perturbation of gene B
Measurement: gene expression by L1000 assay

Increased expression (250):
KRT7, TIMM22, S100P, EIF5, DHRS2, METRN, TNFAIP3, XIC, ABLIM1, FTH1, RNF167, SPRED2, ANXA3, NEBL, TRIM16, KYNU, AQP3, TARP, GPRC5A, STXBP2, PRSS21, CRYAB, EIF2S3, CSTA, HOPX,
CXCL8, KRT13, FOLR1, FOSL2, MAFF, CXCL13, MAL, VAMP8, RELB, TAGLN2, ZYX, AUTS2, SCEL, FABP7, ATF3, PLAUR, ATP6V1D, CDKN1A, CST7, TNFRSF12A, GALNT7, IL32, TACSTD2, MSLN, BCL3,
ZMAT3, CRIP1, ALOX5AP, BIK, SLC1A1, ALCAM, RCAN1, PFKP, KCNJ15, MVP, SPRR3, IL1RN, GPX1, TREM1, SMAD3, LBH, SNAPC1, AKIRIN1, TNFSF10, IRS2, HMOX1, GUCY2C, RHOB, CRK, RPL36,
CYBB, HSD11B1, ENC1, CALB1, WASHC4, RFC2, RRAGD, TPM4, CST1, DKK1, CCL20, GALNT1, HSPA1A, ZNF91, SRPX2, BAALC, NPC2, SLPI, ZNF394, PALLD, PTP4A1, ABCC3, SERPINB1, DLST, FAIM,
SERPINB2, TESC, LYRM4, CEACAM6, PNMA2, RIOK3, KLHL24, PSAP, ALDH3B1, CTSB, JUNB, TRAF4, SLC16A4, MLF1, STATH, PITX1, KCNJ16, GABARAPL1, SORL1, TNFAIP2, RFTN1, TUFT1, TNFSF13, SOBP, BASP1,
BPHL, AK4, CD52, POLDIP2, ANXA1, BHLHE41, GPM6A, H2BC5, MYO6, SSR3, LIMCH1, PITX3, OLR1, TNNC1, BUD31, CYP24A1, PTHLH, PIK3CB, RAD23B, COG7, SFN, AMIGO2, TCIM, NKX2-1, IL2RG,
SMC1A, LCN2, RIT1, BCL2A1, SQSTM1, RHOF, RAB11FIP1, GFAP, MSMO1, LTF, AKAP12, ERAP2, NFKBIA, PPP1R15A, CDR2, ZBTB10, NKX3-1, RALA, EYA4, TSPO, GLIPR1, PTPRK, TSPAN8, NPR3, MMP10,
REL, ZBTB38, CLIC3, ZC3H12A, HTRA1, AMACR, MPO, RAB8B, FCN3, DNAJC7, GSDME, ZSCAN31, MBOAT7, EIF5A, EFNA1, CPD, TAF10, RAB5IF, EDN1, PPBP, SLC39A8, ANKRD13C-DT, FCN1, CSRP3, GUK1,
GATAD1, FKBP10, IER3, FAM107A, TFDP2, RSL1D1, UPK1B, CERT1, WASL, MYBPC1, FSTL3, MAP1LC3B, PRRG4, DENND5A, SLC44A4, SH3GL2, DUSP4, SLC2A10, KLF9, F5, NQO1, MICAL2, PLBD1, FPR1, TGFA,
IFT20, CHRNA9, WWC1, LOXL1, CXCL3, SFTPA2, NDUFA3, PRSS8, S100A2, DUSP10, CCL5, KRT18, TGM2, AQP4, CDA, ALDH8A1, RPS27L, MTARC2, GPX4, ADAM9, PEG3, BAMBI, TCEAL2, IL6ST, ZNF430

Decreased expression (250):
CXCL14 RPS4Y1 SFRP1 FRZB JCHAIN CAV1 ADH1B TFF3 CDC20 XPO7 NID1 CPB1 PAFAH1B1 PDZRN3 A2M ITIH5 SLC26A2 EIF1AY PDGFRL OLFM1 FABP4 UGT2B17 TSPAN7 RTN1 CXCL12
COL6A2 IGFBP5 ANPEP FABP1 LUM COL15A1 CA2 MT1E DAAM2 KDM5D GET1 ASPN APOB REG3A ADCY1 MMP2 SEPTIN10 HSD17B2 LEF1 FASN OLFM4 FABP5 CLCA1 CHGA MX1
PLK1 BEX1 SPINK1 SERPINA1 PCOLCE ISYNA1 AURKB PDGFD MFAP4 ST6GAL1 SELENOP REG1A STMN2 AQP1 ALDH1A1 CFH SYNE3 PCK1 DEFA5 RGS5 SERPINF1 FBLN1 CTSK CADM1 ENPP2
ZG16 SNAP25 C14orf132 NTS HYOU1 CEP170 ALB PNN DYNLL1 SST ENTREP1 GREM1 CD320 FGFR1 LY6E GRIA2 ARNT2 CBX1 GUCA2A CASP1 SPON2 FOXM1 PRC1 AEBP1 SERPINA6
FMOD RAPGEF5 CHN1 GCG TMEM158 RPL10 TMSB15A SUN1 MDFIC PAPSS1 SVEP1 COL14A1 MAEA CCL2 UGT2B15 CCL8 STC1 APOH ESPL1 SPON1 ADAMDEC1 CD40 ANKRD10 TFPI2 FCGBP
DNAJA3 TIMELESS SLC20A1 SKP2 PLAT ANGPTL2 TENT4A SERPING1 CDH1 MYO1D COL3A1 SLC29A1 CEACAM1 TNS1 NR5A2 PCGF3 PMP22 HAPLN1 COL6A1 ACSL5 VSNL1 TIMP3 MAB21L2 ACAD8 SLC35E2B
CD209 REG1B KIF18B HADHA PDGFRA CXCR4 SCUBE2 RAPSN NT5E SCGN TMT1A IDH2 SDC2 NFASC IL17RB HNRNPA3 CPE PTGS2 CREB3L2 CHRDL1 CD36 NCAPD3 HEPH ACADVL CCL21
COLEC12 CACNA2D2 FGL2 SHC1 NPY1R EPB41L3 APOD PTGER3 VTCN1 SNRPA ESR1 NDC80 ACSL4 SNAI2 CD200 FGFR2 SLC24A3 HOXB2 RNASE1 PRPH DCLK1 ARHGEF40 SERPINB9 MFAP2 NPM3
SETBP1 NCOA2 HSPA13 PLIN1 BMP4 MDK SMARCC2 FANCG C4BPA TTR SELENBP1 PXMP2 INSIG1 HOXD1 AKT1 RAB38 ADIPOR2 TWIST1 RSAD2 SRSF1 MXRA5 DUSP11 VAMP1 VPS72 PLXNC1
FZD2 DDR2 TK1 ADIPOQ CKS1B TAC1 FKBP4 SAMSN1 CENPX SSPN RALB CD93 ABCA8 SMTN MUC2 EEF1A2 APLP2 TBC1D9 IGF1 CHP2 SDC3 SEC14L1 REC8 SGCD MBOAT2

Set: CAMTA2
calmodulin binding transcription activator 2. The protein encoded by this gene is a member of the calmodulin-binding transcription activator protein family. Members of this family share a common domain structure that consists of a transcription activation domain, a DNA-binding domain, and a calmodulin-binding domain. The encoded protein may be a transcriptional coactivator of genes involved in cardiac growth. Alternate splicing results in multiple transcript variants.[provided by RefSeq, Jan 2010] (NCBI Entrez Gene Database, 23125)
Link: https://ncbi.nlm.nih.gov/gene/23125
